Set: Clobetasol propionate_HepG2/C3A
Species: Homo sapiens
Database: Harmonizome dataset Tahoe Therapeutics Tahoe 100M Perturbation Atlas
Description: Clobetasol propionate perturbation in HepG2/C3A cell line (Tahoe Therapeutics)
Set type: drug perturbation
Association: gene-drug perturbation associations by differential expression of gene following drug perturbation
Measurement: gene expression by RNA-seq

Increased expression (100):
- SERPINA1 (serpin family A member 1)
- APOB (apolipoprotein B)
- C3 (complement C3)
- GPAM (glycerol-3-phosphate acyltransferase, mitochondrial)
- SERPINA3 (serpin family A member 3)
- ABCA1 (ATP binding cassette subfamily A member 1)
- LRMDA (leucine rich melanocyte differentiation associated)
- PLCB1 (phospholipase C beta 1)
- GPC6 (glypican 6)
- VCL (vinculin)
- MAP4K4 (mitogen-activated protein kinase kinase kinase kinase 4)
- ABTB3 (ankyrin repeat and BTB domain containing 3)
- FKBP5 (FKBP prolyl isomerase 5)
- PAWR (pro-apoptotic WT1 regulator)
- MRTFA (myocardin related transcription factor A)
- ACSL3 (acyl-CoA synthetase long chain family member 3)
- MDM2 (MDM2 proto-oncogene)
- NRIP1 (nuclear receptor interacting protein 1)
- ARHGAP9 (Rho GTPase activating protein 9)
- LCOR (ligand dependent nuclear receptor corepressor)
- MATN3 (matrilin 3)
- ZNF644 (zinc finger protein 644)
- TF (transferrin)
- ITGAV (integrin subunit alpha V)
- FBF1 (Fas binding factor 1)
- DNAH17 (dynein axonemal heavy chain 17)
- FGA (fibrinogen alpha chain)
- SNTB1 (syntrophin beta 1)
- SLC23A1 (solute carrier family 23 member 1)
- A2M (alpha-2-macroglobulin)
- BCL2L1 (BCL2 like 1)
- HSP90AB1 (heat shock protein 90 alpha family class B member 1)
- PTPRM (protein tyrosine phosphatase receptor type M)
- FN1 (fibronectin 1)
- MBNL3 (muscleblind like splicing regulator 3)
- PCBP2 (poly(rC) binding protein 2)
- ACTR3 (actin related protein 3)
- PTCHD4 (patched domain containing 4)
- ITGA1 (integrin subunit alpha 1)
- NKD1 (NKD inhibitor of Wnt signaling pathway 1)
- LMCD1 (LIM and cysteine rich domains 1)
- LAMB1 (laminin subunit beta 1)
- FHIT (fragile histidine triad diadenosine triphosphatase)
- FGL1 (fibrinogen like 1)
- SMYD3 (SET and MYND domain containing 3)
- FGG (fibrinogen gamma chain)
- ABCA5 (ATP binding cassette subfamily A member 5)
- FOXN3 (forkhead box N3)
- PTPN12 (protein tyrosine phosphatase non-receptor type 12)
- ANKRD1 (ankyrin repeat domain 1)
- PTPRG (protein tyrosine phosphatase receptor type G)
- IFNGR1 (interferon gamma receptor 1)
- SOS1 (SOS Ras/Rac guanine nucleotide exchange factor 1)
- CFB (complement factor B)
- DNAH5 (dynein axonemal heavy chain 5)
- ITPR2 (inositol 1,4,5-trisphosphate receptor type 2)
- RSU1 (Ras suppressor protein 1)
- MYH9 (myosin heavy chain 9)
- CALM2 (calmodulin 2)
- ACSS3 (acyl-CoA synthetase short chain family member 3)
- ADIPOR2 (adiponectin receptor 2)
- AKAP13 (A-kinase anchoring protein 13)
- SCD (stearoyl-CoA desaturase)
- PCM1 (pericentriolar material 1)
- RBM39 (RNA binding motif protein 39)
- PACSIN2 (protein kinase C and casein kinase substrate in neurons 2)
- VIL1 (villin 1)
- CCL20 (C-C motif chemokine ligand 20)
- SYN3 (synapsin III)
- SFPQ (splicing factor proline and glutamine rich)
- PDGFC (platelet derived growth factor C)
- IL4R (interleukin 4 receptor)
- AOPEP (aminopeptidase O (putative))
- IMMP2L (inner mitochondrial membrane peptidase subunit 2)
- SYNJ2 (synaptojanin 2)
- SOD2 (superoxide dismutase 2)
- SFTPA2 (surfactant protein A2)
- RELL1 (RELT like 1)
- DSPP (dentin sialophosphoprotein)
- ROCK2 (Rho associated coiled-coil containing protein kinase 2)
- WDR43 (WD repeat domain 43)
- EIF4B (eukaryotic translation initiation factor 4B)
- SGMS1 (sphingomyelin synthase 1)
- CAPZB (capping actin protein of muscle Z-line subunit beta)
- HNRNPH3 (heterogeneous nuclear ribonucleoprotein H3)
- SELENOP (selenoprotein P)
- SORL1 (sortilin related receptor 1)
- SKI (SKI proto-oncogene)
- DIAPH1 (diaphanous related formin 1)
- TGFBR2 (transforming growth factor beta receptor 2)
- NFATC3 (nuclear factor of activated T cells 3)
- ARB2A (ARB2 cotranscriptional regulator A)
- ITGB1 (integrin subunit beta 1)
- MAGI2 (membrane associated guanylate kinase, WW and PDZ domain containing 2)
- IL6ST (interleukin 6 cytokine family signal transducer)
- ANXA5 (annexin A5)
- ORM1 (orosomucoid 1)
- YAP1 (Yes1 associated transcriptional regulator)
- EXOC4 (exocyst complex component 4)
- SIK2 (salt inducible kinase 2)

Decreased expression (100):
IGF2, PLOD2, GBE1, FNDC3B, GAPDH, TPT1, SAMD4A, ENO1, NDRG1, DTNA, FRMD5, ERO1A, RPS6, HSPA5, RPLP1, FTL, ASPH, DCBLD2, AKAP12, SPTBN1, APOA2, PTTG1IP, RPL35A, KIAA1217, RPL37A,
MT2A, FMNL2, MARCKS, ATXN1, MAML2, RPS19, HMGA1, HSP90B1, SLC41A2, DST, ATP10A, ROBO1, PLIN2, KDM3A, P4HA1, CHST15, NPAS2, TMSB10, RPL23, DDIT4, EXT1, RPS29, HIVEP2, ESYT2, NAP1L1,
BNIP3L, RPL12, INSIG2, ATP1B1, BHLHE40, PRELID2, RPS27A, RPS24, MBNL2, ARID4B, PGK1, ELL2, LDHA, ARFGEF3, GK, WDR45B, INTS6, RPL36, MXI1, PKM, RPS21, FAM13A, PDGFB, HOOK2, VPS54,
MBNL1, ARHGAP21, H1-0, ZHX2, NGLY1, RPS6KA3, LOC112694756, RBPJ, RNF213, SQSTM1, PTMA, RPLP2, TBC1D22A, RAPGEF1, SLC38A1, RPS8, PNRC1, FLNB, WDFY2, GNAS, UACA, RPL34, RPS23, ARHGAP18, FBXO42
